# Des KO mouse GSE41363 sample 2388

Organism: Mus musculus
Source: Enrichr library Gene Perturbations from GEO
Set type: genes differentially expressed after knockdown, knockout, mutation or overexpression of the named gene
Resource: http://www.ncbi.nlm.nih.gov/geo/

Up-regulated or higher (263):
Aco2, Acot9, Acsl1, Acta1, Actn2, Actn3, Adss1, Akr1a1, Aldoa, Alpk3, Anxa11, Anxa2, Anxa5, Anxa6, Apobec2, Apod, Arih1, Asb11, Atp1a2, Atp2a1, Atp2a2, Atp5f1a, Atp5mc3, Atp5mj, Bex1,
Bnip3, Bsg, Bud31, Cacna1s, Cacng1, Calr, Cap2, Capns1, Casq1, Casq2, Cast, Ccdc91, Ckm, Cmya5, Cnbp, Col3a1, Col4a1, Col4a2, Copa, Coq7, Coq8a, Cox6a2, Cox7a2, Csnk2b, Cst3,
Ctsb, Ctsl, Cxcl14, Cyb5r1, Cyc1, Dcn, Drap1, Dynll1, Ech1, Eef1a1, Eef1a2, Eef2, Eif3k, Eno3, Epdr1, Esd, Etfdh, Fabp3, Fhl1, Fth1, Fxyd1, Gm10221, Gm16374, Gm4076, Gm6402,
Gm6788, Got1, Got2, Gpi1, Gpx4, Gsn, Gstp1, H19, H2bc13, Hadha, Hbb-b1, Hcfc1r1, Hmgn2-ps1, Hspb1, Idh2, Ifitm2, Igdcc4, Igfbp4, Il6st, Immt, Irs1, Itgb1bp2, Itm2b, Lamp1, Lamtor1,
Ldb3, Ldha, Ldhb, Lgals1, Lgmn, Lmcd1, Map1lc3a, Mapk12, Mb, Mgp, Micu1, Mid1ip1, Mlf2, Mmp3, Msrb1, Mustn1, Mybph, Myh2, Myh4, Myh7, Myl1, Myl2, Myo18a, Myom2, Myoz2,
Naca, Ndrg2, Ndufa13, Ndufa2, Ndufa7, Nedd4, Nme2, Nrap, Nudt7, Oaz1-ps, Ogdh, Padi2, Parp3, Pbxip1, Pdha1, Pdk2, Pdlim3, Pebp1, Pfkm, Phlda3, Pink1, Pkm, Plpp1, Polr1d, Pomp,
Popdc3, Ppp1r3c, Ppp2r1a, Prg4, Prkar1a, Prnp, Prpf8, Prune1, Psmb7, Psmc3, Psmc5, Psmd2, Psmd6, Psmd8, Ptx3, Pygm, Rab11b, Rab18, Rac1, Rack1, Rchy1, Rhob, Rnh1, Rpl10, Rpl10a,
Rpl12, Rpl19, Rpl23, Rpl26, Rpl3, Rpl34, Rpl35a, Rpl37a, Rpl39, Rpl3l, Rpl4, Rpl41, Rpl7a, Rplp0, Rps15, Rps17, Rps27rt, Rps3, Rps3a1, Rps5, Rps6-ps4, Rps9, Rtl8a, Ryr1, S100a1,
S100a4, S100a8, S100a9, Saa3, Saraf, Sdha, Sdhb, Sel1l3, Selenop, Selenow, Serinc1, Serpina3n, Serpinb1a, Serpinb6a, Serping1, Sgca, Sgcb, Sgcg, Slc25a3, Slc2a4, Slc44a2, Slc47a1, Sln, Smpdl3a, Smpx,
Smtnl1, Sqstm1, Svil, Synpo2, Tacc2, Tcap, Tcp1, Tecr, Tfg, Tle5, Tmem38a, Tmod4, Tnnc1, Tnnc2, Tnni1, Tnnt1, Tnnt3, Tomm6, Tpm2, Tpt1, Trim54, Trp53inp2, Tsc22d1, Tspan13, Tspan7,
Tuba8, Txnip, Uba1, Ubac1, Ubb-ps, Ube2v1, Uba52, Ubxn1, Usp2, Vti1b, Wfs1, Wsb2, Ywhae

Down-regulated or lower (337):
Gm13363, Hspb8, Atp5pf, BC023105, Clu, Hspb2, Hspb3, Spry2, Nutf2-ps1, Hnrnpa2b1, Ktn1, Rps27l, Atp5pd, Pdcd5, Pdlim7, Myod1, Zbtb20, Gm12481, Rpl36, Slc37a4, Ndufa1, Hspa1a, Cox7a1, Ubl3, Myf6,
Zbtb18, Asb12, Mrpl30, Cebpb, Myh9, Ran, Idh3b, Coxfa4, Fos, Pacrg, Smr2, Srxn1, Rps27a, Klf6, Ndufb5, Noct, Rps29, Jmjd1c, Nek7, Mrpl33, Tab2, Fgf1, GM19420, Jun, Tuba1a,
Sem1, Uqcr11, Sar1b, Rgcc, Ipo7, Xirp1, Ly6c1, Hspa5, Fbxo32, Slc25a4, Prdx1, Cox20, Mgst3, Tmem126a, Hspd1, Eif3e, Nfil3, Calm1, Xist, Ndufc1, Pdgfa, Cbfb, Selenok, Sap30, Lrrc2,
Ndufa6, Agl, Atp6v1g1, Atf3, Kdelr2, Ankrd10, Gm2710, Gapdh, Eif2s2, Ier5, Tmem147, Glrx2, Kdm1a, Ptges3, Cryab, Hsph1, Chchd2, Ifrd1, Klf4, Usp25, Cd24a, Hbegf, Gm13889, Dnajb4, Pdzrn3,
Rps24, Ackr3, Npm1, Hax1, Aqp1, Aldh6a1, Sdc4, Rps12, Ndufs6, Cacybp, Ca3, Ppp1cb, Rpl37rt, Hbb-b2, Skp1, Prss23, Timp4, Eif5, Hspe1, Mbnl1, Gm3150, 2310030G06Rik, Egr1, Cox6c, Ier3,
Plk2, Nipsnap2, Rplp2, Tnfrsf12a, Rrad, Ndufab1, Dhx15, Rab5a, Mt2, Rpl14, Ndufb6, Gm4596, Fbxw11, Ppia, Hmgb1, Enah, Rnf103, Hba-a2, Rnf115, Dnajc13, Tma7, Gadd45a, Me1, Eif4a2, Fdx1,
Fem1b, Tsc22d3, Ppp1cc, Arpp19, Zfand5, Pabpc1, Eef1b2, Gpt2, Ubxn4, Tob1, Alas2, Dynll2, Ero1a, Dnajb9, Set, U2af1, Suclg1, Rps20, Cpeb4, Chordc1, Acyp2, Tmsb4x, Emp1, Gdpd3, Mdh1,
3930401B19Rik, Actb, Btg2, Hspa8, Trdn, Asb5, Ubc, Rps13, Fermt2, Ube2e1, Serbp1, Hsp90aa1, Uqcrb, Hk2, Malat1, Amfr, Acadm, Btg1, Mlf1, Rpl14-ps1, Cebpd, Uqcrc1, Ube2r2, Pfdn2, Hspa1b,
Mt1, Thbd, Aopep, Capza2, Fkbp3, Oaz1, Dnaja1, GM19558, Glul, Arf6, Ndufb4, Ddx3x, Mcl1, Glrx, Art3, Vapa, Rpl27a, Arl6ip5, Ell2, Actc1, Hikeshi, Rps21, Gadd45g, Sumo2, Atp5mf,
Hipk3, Srp19, Ftl1, Ubr3, Stk40, Rcan1, Ccn1, Mpc1, Ndufb9, Ndufa12, Gabarapl2, Atp5po, Shisa2, Thoc7, Cab39, Bpnt2, Gng5, Atp5pb, Lcn2, Phlda1, Des, Eif1, Chchd1, Ndufv3, Top1,
Fus, Rpl27, Myl12a, Pgk1, Csde1, Ankrd1, Rpl17-ps9, H3f3b, Bag3, Ier2, 1200015M12Rik, Retreg1, Sox4, Mrpl51, Cav1, Atp6v0c, Pigu, Hnrnpk, Ankrd13a, Cycs, Qki, Psmd1, Smyd2, Morf4l1-ps1, Flnc,
Cox5a, Hnrnph1, Odc1, Rras2, Rheb, Vdac3, Eif4a1, Sucla2, Ndufs5, Ndufb8, Lrrc58, Hsp90ab1, Atp5mk, LOC100503721, Cltc, Eif4g2, Pabpn1, Fabp4, Ghr, Rpl22l1, Phkb, Rps15a, Srpk2, Ubxn2a, Pdlim5,
Hsp90b1, Hnrnpa3, Picalm, GM3601, Ptp4a2, Ampd3, Rps18-ps6, Amd1, Swi5, Sgk1, Pdk4, Atf1, Sh3bgr, Slc38a2, Ppp1r15a, Tmed2, Ehd4, Twf2, Kdg4, Rps8, Ptma, Ciao2a, Rgs5, Gm19579, Arglu1,
Nudt4, Tubb6, Tuba1b, Serpine1, Mpc2, Ybx3, Snrpe, BC094435, Ndufv2, Gatd3a, Dnajb1, Gm13430

Study: GSE41363
